Organism: Homo sapiens
Source: KnockTF
Method: differential expression after knockdown or knockout of a transcription factor or cofactor; direction is not given

Most changed genes, in the source's order (500):
SLC25A48, MMP3, ST6GALNAC2, CALML6, AQP3, KRT17, CCR7, HTR1D, SELPLG, TRIM31, SPC25, SEC14L4, CSF3, GRIN1, COL12A1, JPH2, ESAM, KRTAP3-1, ADCY4, LGALS7, FER1L4, CCDC13, ZIC5, C9orf163, GALNT12,
CLIP4, FGL2, OIP5, ACTG2, ADAM32, PCDH19, ARC, KIF14, LOXL1, MYLK3, SLC16A2, MDFIC, C20orf144, FUT3, CLCF1, CDH23, C5AR1, LIF, HOXD1, UGT2B15, IGFN1, CENPF, PRKCB, EGR3, MUC12,
NUF2, PRKCG, TENT5B, CENPA, MAPK11, TNNT1, PLD5, PANX2, HABP2, BCL2A1, TMEM63C, CD79A, EGR2, ANGPT2, CDC25C, IL18R1, HIC1, VAMP1, TRIM40, SLC4A4, ULBP1, FAM171B, VGLL3, DEPDC1, TEX19,
C1orf54, S100A3, SLC49A3, HSPB8, SLC17A4, BAAT, ADORA2A, TDRD12, ARMH1, GPR162, TPPP2, NDC80, DYNLT2B, SLC12A3, TOP2A, CDK1, VSIG1, EPB41L4A, RBMS3, SAMD5, DIO2, NCAPH, PLA2G2A, VGF, DLX3,
NSG2, CCDC38, CPA5, RASD1, SYT11, CCNA2, HMMR, POU5F1, COPZ2, LTK, RASA3, RTL9, LRFN4, ABCA10, KIF2C, ITGA5, DLGAP5, GDPD2, NXPH4, DSCC1, FBN3, BACE2, BIRC5, NSD1, S100A11,
CD44, ARHGAP15, FBXO43, PIF1, CNTN1, DLX5, BCL11A, SYNPO2, SLC22A4, ARHGEF35, AURKB, CDC45, ARHGAP11A, FBLN7, SLC35E4, GUSBP3, TCTN1, NEK2, WLS, SEC14L5, NRSN1, KCNH8, EMID1, SPAG5, ANKRD36BP2,
CBX5, ADAM11, HYDIN, NCAPG, SLC25A18, DDR2, SYNPO, SLC8A2, HECW2, GOLGA7B, LRRC56, BICDL2, COL6A3, GFI1B, ARHGEF37, ECT2L, ASPM, CCNB2, RBM20, STIMATE-MUSTN1, BUB1B, KLF5, ASF1B, C1QTNF1, CDKN1A,
PBK, BUB1, KRTCAP3, UBXN11, NCKAP5, TMEM156, KIF18A, EME1, CPEB1, NDRG4, DNM1, CA9, CYP26B1, ADCY10, RASGRP2, NTNG1, TMEM71, BCAR1, UNC13A, POLN, B3GNT4, APOBEC3H, IQGAP3, TTK, IL31RA,
HCP5, HOXC8, WFDC3, ACTA1, TMEM141, PI15, ATP6V1C2, TCF24, SMC4, IL11, CCL20, PRC1, PORCN, MICAL2, TMEM160, CLEC4F, RAD51AP1, ZNF385A, SPAG8, CDC20, PHLDA2, RASGRP3, BCL3, BLM, UBE2T,
ATP6V0A4, SLIT2, FCRLB, KPNA7, HSD17B8, CATSPERG, KRT37, NTSR1, PDE8B, FLNC, PRR19, CES1P1, GULP1, CMYA5, CPT1C, CENPM, ZIC2, ABLIM2, AQP4, SULT1E1, MCM8, MND1, LRAT, JUNB, FANCD2,
GEM, ATP13A4, UROC1, DND1, CPA4, SKA3, TLX2, CNDP1, KIF23, CFAP263, NEB, FANCI, CEP55, MYL7, GHR, ELOVL4, PLP1, PMEPA1, GABBR2, MYO1F, BATF, FOXH1, CSPG4, FLJ16779, CDCA5,
KYAT1, SOCS2, CDCA3, AMOT, SCN3B, CIP2A, CFAP96, FFAR2, FAM99B, TMEM60, FBRS, LMNB1, VRK1, ABCA12, POC1A, MSI1, POLQ, FES, FGFR2, CYP21A2, CIB2, PHEX, CEP152, ZYX, PDIA2,
ATP2B2, ZFR2, CKS1B, VNN3P, ACVR1C, DUSP8, PIGZ, GNMT, RRM2, RTKN2, NUSAP1, FBXO36, MYBL2, MIA, HES2, TNFSF13B, CDH9, WFIKKN1, FAM194C, RADIL, KANK3, NACA4P, PCDHA11, CENPK, RHOH,
DPP10, GLT1D1, TAF9B, NUCKS1, ADAT3, GINS4, DIAPH3, CDCA8, SLC22A1, CTF1, AEBP1, CFAP100, ANXA3, TMC5, PLAC8, RAB26, EFR3B, SPINK4, NEIL3, SNRNP25, LRRK1, KEL, TIMP1, SGO2, CCDC17,
C1orf21, ALPK3, TK1, CDCA2, MYBL1, CRYM, TBX19, DNAH3, ACHE, KCND1, AHNAK2, IGFBP1, CHEK2, DHFR, RAD51, MANSC1, PRODH2, TNFRSF12A, RNASEH2A, CABLES2, CNGB1, ADD2, KCNK6, SNPH, NAV1,
SYCP3, PDX1, PODN, DSG4, KCTD12, RAD51AP2, PCDHGA10, CBX7, KRT15, DOHH, LRTOMT, LSM5, NCAPG2, THSD4, IFT172, DNAH1, MKI67, TPX2, C1QTNF5, NAV3, KLHL3, MAF, SLC22A7, CHEK1, CNN1,
ATAD2, SLC29A3, GRIN2D, LBP, SGO1, DSCAML1, CYP2E1, ALDH7A1, YPEL1, ZFP36L1, PIH1D2, GAST, ZNF695, CDH10, CAPN11, RAD9B, FAM89B, TROAP, ANP32B, SEMA7A, IL33R, CHLSN, TAGLN3, RUMY2, GPR161,
MCM6, CLDN9, GPR173, RAD54L, C21orf58, LETM2, IL23A, OVGP1, WDHD1, ARL8A, PER1, SCLT1, DUSP13B, DUSP5, IVNS1ABP, MCTP1, POPDC2, MAP7D1, SPINT1, DNAJB13, TLE6, AKR7L, SNHG5, SLC4A8, HSPA12B,
ANKRD55, DACT3, KIF20B, CASTOR1, MCM2, TJP3, LDLRAD1, LIPH, GNG7, SH2B2, CDKN2C, ASB2, XRCC2, GTSE1, ATP6V1G2, AMOTL1, F2RL1, PYCARD, CENPN, ATXN7L2, RPS6KA5, LAMA2, CDA, FCHO2, CPZ,
TLR4, CLEC18B, CYRIA, TUBA4B, PIGN, CCDC146, ELMO1, SYNGR1, CDKN3, DPCD, DIPK1B, RBP5, GLOD5, SLC17A7, KAAG1, CELP, PNLIPRP2, SATB1, SHISA4, PROCR, RAB25, DAGLA, FOSL1, KNDC1, SATB2

Perturbed factor: U2AF2 (DataSet_02_113)
